# MSH5

Organism: Homo sapiens
Source: Harmonizome dataset CM4AI KOLF21J CRISPRi Gene Perturbation Atlas
Set type: gene perturbation
Association: gene-gene perturbation associations by differential expression of gene A following perturbation of gene B
Measurement: gene expression by RNA-seq

mutS homolog 5. This gene encodes a member of the mutS family of proteins that are involved in DNA mismatch repair and meiotic recombination. This protein is similar to a Saccharomyces cerevisiae protein that participates in segregation fidelity and crossing-over events during meiosis. This protein plays a role in promoting ionizing radiation-induced apoptosis. This protein forms hetero-oligomers with another member of this family, mutS homolog 4. Polymorphisms in this gene have been linked to various human diseases, including IgA deficiency, common variable immunodeficiency, and premature ovarian failure. Alternative splicing results multiple transcript variants. Read-through transcription also exists between this gene and the downstream chromosome 6 open reading frame 26 (C6orf26) gene. [provided by RefSeq, Feb 2011] (NCBI Entrez Gene Database, 4439)

Increased expression (187):
GCSAML, NFAM1, XCL2, FOLR3, MEI1, ESX1, FETUB, DSG3, KCNJ1, LMO1, APLN, SLC25A41, OR10A3, TM4SF1, ZNF662, GFRA4, TSGA13, TNFRSF6B, ADH1A, DIRAS2, MYOZ2, TMEM88, LPO, ICAM5, ACADL,
GALP, ERAP2, KIAA1755, TMEM132C, HES2, MYL4, ASGR2, TAS2R10, FABP12, KCNE4, TDRD9, PECAM1, IZUMO3, COLEC10, COL20A1, TAF9B, KRT83, OTOS, PNMA8B, H1-6, DERPC, CCN3, TEX55, CBLL2, CFAP276,
OR52P1, TNS1-AS1, LINC02268, WASH8P, CIMIP2C, SPMIP10, SCPPPQ1, SPATA22, DYNLRB2, OR5P2, SIX2, GJA3, PIGZ, FABP9, IZUMO4, PCDHA3, TUBA3D, C4orf17, MAGEB2, ZIC4, AWAT1, BHLHA9, PRR18, ASIC4, PRDM7,
C15orf62, LOC107986837, CYP26B1, CLC, ZSCAN4, KCNK7, TCAP, LRRC46, LRCOL1, MOS, CABP7, MORC1, ESAM, CSF1R, CMTM5, LHX2, PGR, LY96, AKR1B10, PSKH2, CLEC4C, NPBWR1, TRADD, CALHM1, NFKBID,
TAS2R50, CDHR5, DLX3, DGCR6, CHRFAM7A, CYP2D6, CIDEA, MYLK2, PLGLB2, PXT1, FGF10, WFDC10A, AQP1, CSTL1, CGA, MSLN, CIB4, ZPLD1, ITGA8, TNS2, LY6G6C, ART4, HLA-DQB2, CAPSL, TRIM29,
IL26, OR1B1, IL25, SLC24A5, ORM2, IL21R, CALML5, NIBAN3, PF4, GPR18, SHISA9, H1-0, TINAGL1, SLC16A6, UBAP2, CPXM2, RALGAPB, NBN, GOLIM4, SLC25A48, ENOSF1, SKI, PRELID2, XKR9, MET,
SPDYE17, SELP, DNAI2, FRMD4B, POMT1, MKRN2OS, TICAM1, NDUFA3, PSPN, TNMD, MRLN, SLC37A2, BTNL9, FIBIN, PTPRA, SVEP1, RUNX3, RBBP4, RSPH1, GABRA1, MIS12, AP5S1, LRRC41, SNX32, SERTAD1,
NPTXR, RADX, SPCS3, CDC50B, RABL3, VPS13B, ZFYVE21, NECAP1, LRCH1, TSPYL2, TPRG1L, PDCD11

Decreased expression (94):
KLLN, C21orf58, FER1L6, GFI1B, NTRK2, EDN1, EXTL1, TCTN3, KLHL1, KCNS1, ELF3, ZNF492, VTCN1, C1R, GLRA3, SLC10A4, KRTAP13-4, PRDM12, OXER1, ZSCAN26, SPDYE2B, PF4V1, KLF1, FPR1, FMO1,
LGALS14, ALX3, AANAT, NAT2, C11orf42, GIPC3, CFAP65, SMIM41, NT5C1B, FMO3, MYO16, SPINK9, GPR83, MESP2, UTS2R, HAL, LOC124900192, TSGA10IP, MUC16, PSD4, EMILIN3, NUTF2, ZKSCAN8, SZRD1, APOM,
SNPH, C5orf58, GSDMB, PHETA2, LIME1, IFRD2, PNKD, RER1, ZNF749, MRPL53, ZNF404, GRHL3, SLC17A6, DNAJC8, PACS2, PHYH, RPS6KB2, CYP2R1, ZNF688, TSLIG3C, ALKBH4, PSMB6, FAM110A, UBA3, TSPAN11,
ACTA2, MYL12B, ABCC2, TMEM127, BBS1, APBB3, PSORS1C2, RTTN, ITGAE, C5orf63, ENPP3, C1QTNF4, KATNBL1, RNF123, MYLK4, KLKB1, RGMB, IL6R, IBTK
